Gene list: practolol-1587
Species: Homo sapiens
Database: Harmonizome dataset CMAP Signatures of Differentially Expressed Genes for Small Molecules
Set type: small molecule perturbation
Association: gene-small molecule associations by differential expression of gene following small molecule perturbation
Measurement: gene expression by microarray

Increased expression (100):
KBTBD4, CALML4, VASP, FAM234B, SBNO1, ABCB6, NR2F2, EGR3, DNAJC4, CEL, ECT2, PDLIM7, JUN, SPPL2B, CANT1, HNRNPA1, SNX15, ZMYM2, EFEMP2, ATP9B, PIGV, HPCAL1, PLAGL2, MEGF6, SIGLEC7,
RAD17, NFKB2, ATR, PAM, SKIC3, SON, INO80D, PGLYRP4, SHFL, CKB, RETREG2, IRF4, PRR4, MBTD1, EIF1, ADM2, CBLL1, MUC5AC, RGS13, UBQLN4, ATP8B1, PLCD1, AHR, UNC119B, EGR1,
TANK, APOC4, RSF1, OGFRL1, CEACAM5, TMED7, CCL20, RAB33B, MYL10, MYCL, TMEM45A, LACTB2, CD86, SMIM7, EGR2, PIK3CG, MED16, VPS26C, IFI6, MBOAT2, MINDY3, SPP1, ARG1, ZBTB7A, TRAPPC11,
ILRUN, AXL, SNCA, LRRK1, ESS2, SKI, RIN1, GSK3A, CLCN7, ARHGEF15, CS, BPI, GTF3C5, FSCN3, PPP1R16B, VIPR2, YIPF4, ALDH6A1, SNX19, NTAN1, LPP, MOSPD2, SAT1, TM9SF4, GCFC2

Decreased expression (99):
AATF ACTN4 ADAT1 APH1A APOC2 ARHGAP10 ARMCX5 B3GNT2 BCAP31 BCL2L14 CAPN7 CD248 CDK5 CDK9 CEP85 CHST11 CLPB COMMD10 CORO2A CTDP1 DCLRE1B DDA1 DET1 DNAJC7 DPF3
DRAP1 DYRK4 EGLN2 ERCC2 FPGS FPGT FTO GMCL1 GPS1 GTF3C4 HLTF HMGB3P1 IFITM3 IKZF5 INPPL1 KCTD20 KIF13B KRT38 LGALS9 LIAS LRRC37A3 LTB MATK MGLL NCAPD2
NUBP2 NVL OGDH OR1D2 OSGEP PALS2 PCID2 PCTP PES1 PEX26 PLGRKT PPM1G PTPN9 PUDP RFPL3 RFX7 RPE RPL11 RPL23AP32 RRP9 SAC3D1 SLC12A7 SLC29A1 SOBP SRGAP2
SRRD STAG3L1 STEAP3 SYNGR2 TEX264 TEX30 TIMM10B TINF2 TMEM168 TMEM184B TMEM50B TTC31 TXLNA TXNL4B UBE2NL UBFD1 UGDH UNC13B WDR5B WWC2 ZCCHC8 ZNF197 ZNF281 ZNF432
